Alkbh1-Mediated Transfer Rna Demethylation GSE65299 1
Mus musculus, Enrichr library RNAseq Automatic GEO Signatures Mouse

Study: GSE65299
Set type: genes differentially expressed between conditions of a GEO RNA-seq study

Up-regulated or higher (239):
Hnrnph1, Kmt2d, GM17374, Gatad1, Scd3, Tmppe, Nmd3, Kdsr, Mbnl1, Lbh, Ahnak, Dmgdh, Rbm25, Neu1, Aqr, Ank2, Cbx5, Tsku, Mief1, Ca9, Fbxo46, Hdgfl1, Slc39a1, Rps3, Cstf2t,
Rbm5, Soat1, Eif4a1, Pak2, Fnip2, Plau, Hnrnpr, Msl1, Zbtb44, Usp2, Pabpc4l, Gfod1, Hnrnpk, Clasp1, H3c13, Runx1t1, Zranb1, Tuba1c, Mysm1, Ptpn22, Ca3, Sema3a, Grip2, Tmbim1, Eapp,
Atxn1, Map3k1, Cadm1, Top2a, Pou4f1, Cask, Akap13, Ank3, Comt, Tubb5, Eln, Pik3c2a, Tmem170, Nbeal1, Txndc11, Get1, Wt1, Ccz1, Tmf1, Tulp1, Zfp101, Ralgapa2, Usp50, Semp2l1, Med23,
Nop56, Ro60, Nagk, Lmbrd1, Rnf225, Crebrf, Nfkbia, Mgmt, B4galt5, Arid1a, Eef1a1, Psen2, Med24, Akr1a1, Rbm4b, Pfn1, Camk4, Pik3c2b, Zfhx3, Gm12792, Pabpc1, Mia2, H4c12, Eif4g2, Sass6,
Il17re, Dennd6a, Gm19085, Serbp1, Gja5, Rnmt, Fhl3, Abcg1, Kansl1, Gdap1, Yod1, Pou2f2, Chst2, Exoc8, Rpl10a, Rpn2, Adamts5, Commd8, Mdk, Igsf3, Dhdh, Wdr12, Glg1, Brd8, Tmcc1,
Creb5, Htt, Usp53, Ckap5, Ptp4a1, Wnk1, Fbxl18, Mxi1, Rnf222, Pam, Snhg16, Stx4a, Gm29516, Csde1, Htr1d, Zbtb21, Slc30a9, Rpl12, Hnrnpu, Taok2, Prkd3, Bicd1, Spc24, Raph1, Pcbp2,
Fign, Parp4, Wdr1, Ddx5, Ptpn18, Canx, Cps1, Lars2, Ubl3, Spin1, Stox2, Pim1, Chd4, Zfp334, Hook3, Calr, Glis3, Auts2, Ppp1r16b, Tmem38b, Mettl3, Pnkd, Gm8454, Zfp329, Klf9,
Mbtd1, Cdr2l, Ttyh1, Slc2a4rg-ps, Dnah14, Ccdc47, Gak, Khsrp, Tmem243, Rab30, H2af-ps2, Cdk6, Ythdf2, Hnrnpa2b1, Fam3c, Nfib, Gtf2ird1, Mcu, Cyp2u1, Pdp2, Gigyf1, Ebf1, Zbtb11, Zfas1, Pcnp,
Eif4a2, Rack1, Camkk2, Marf1, Itpr1, Ppm1g, Dnajc18, GM15662, Hsp90b1, Nectin1, Adra2b, Mllt6, Agk, Tpt1, Samd8, Gm29011, Ogt, Relch, Phkg2, Ctrc, Hmbox1, Fuca1, Prlr, Zmat3, Gnas,
Pgpep1, Tbx3, Tmx4, Micu3, Dennd5b, Actr10, Rps8, Zbtb45, Calb1, Set, Kdm5a, Rpl5, Ndufs7, Cntn3

Down-regulated or lower (246):
Kif18a Stag2 Tpp2 Zbtb6 Gm14324 Hspa4l Wdhd1 Shank1 Ar Carf Polr2i Pecam1 Sik1 Klf13 Ppm1k Mccc1 Eva1c Nfia Brpf1 Bhlhe41 Fam171b Stt3a Tbck Slc7a11 Trip4
Prkcb B4galt6 Scn8a Alg11 Mgll Bdnf Runx3 Myrf C5ar2 Bcl11b Dedd2 Tsc22d4 4930529C04Rik Tnpo3 Ptprd B4galt3 Peds1 Cox17 Resf1 Gm14562 Srek1 Inpp4a Snrnp40 Dpf1 Zfp422
Gata3 Akap19 Cd47 Gm44487 Ino80d Ctcfl Lrrc8a Prpf38b Obox3 Rhoa Gpc3 Ubxn7 Utp14b Tmem201 Rock1 She Asxl2 Slc5a3 Klhl31 Paqr3 Hoxb1 Bdh2 Prpf39 Zc3hav1 Xpr1
Atp1a1 Hccs Bean1 Ptgfrn Gm15823 Gm42715 Dap3 Sec61a1 Arhgap26 Nsd3 Slx1b Zkscan1 BC024978 Exoc6b Ccdc63 Lrrc2 Zmynd8 Gna11 Cdkn2aip Klhl9 Slbp Yipf1 Prr15 Birc6 Iqsec1
Qki Zbtb20 Azin1 Per3 Cap1 Cdk12 Tpgs2 Cdkn1b Tanc2 Ferry3 Nudt5 Brd3 Lsm12 Smc4 Nup98 Dusp23 Abcc5 Tm9sf1 Gm8449 Stx5a Zfp444 Jade1 Gm14667 Zfp266 Rad9b
Rfx7 Gm43941 Spred3 Ado Gnai2 Myh9 Galntl6 Klhl32 Gm13423 Sirt6 Mthfsd Pgm2l1 Asl Hnrnpl Skp1 Chd8 Lrp6 Fndc5 Bpnt1 Cenpl Ccnt2 Sox4 Mc1r Foxc1 Rdh13
Arglu1 Hsf2 Ptprc Hlx Slc35e2 Fli1 Picalm Arpc1b Slc4a2 Cbx3 Nr2f1 Usp26 Usp14 Tecpr1 Bmp2k Arpc5l Strn Gm16072 Ptp4a2 Foxf1 Abhd2 Dpm1 Iqcb1 Pfkp Psmd9
Prrc2c Eif3i Lgmn Zfp207 Gm12846 Rpl7 Actb Klhl15 Nme7 Gtf2a1 Rapgef1 Rccd1 Col1a1 Fabp5 Rab7b Gnaz Cux1 Grik4 Unc13c Auh Prkg2 Aste1 Wapl Nedd4l Socs2
Zfp260 Srpk1 Il10rb Gm4034 Mier1 Nucleolin Gm11225 Cdkal1 Uba2 Mief2 Cnnm4 Strbp Mkln1 Musk Emsy AW822252 Ccnd2 Myef2 Usp34 Unc5c Pdcd4 Oaz3 Foxp2 Igf2bp1 Frmpd3
Hectd4 Ube3a Ptk7 Vsx1 Gas7 Rabgap1 2510002D24Rik Trim14 Vmp1 Hes7 Chpt1 Aida Tcf4 Mcmdc2 5730455P16Rik Ppil2 Agpat1 Pdzd8 Otub1 Abi2 Btg1
